CPC014 SKB 24H-stock2s-79598-10.0
Homo sapiens, Enrichr library LINCS L1000 Chem Pert

Set type: genes differentially expressed after treatment with a drug or compound
Resource: https://clue.io/

Up-regulated or higher (4):
- AMZ2 (archaelysin family metallopeptidase 2)
- CDC40 (cell division cycle 40)
- SYNGR3 (synaptogyrin 3)
- PTK2B (protein tyrosine kinase 2 beta)

Down-regulated or lower (8):
- ALDH7A1 (aldehyde dehydrogenase 7 family member A1)
- AK2 (adenylate kinase 2)
- CLN5 (CLN5 lysosomal BMP synthase)
- PPP6R1 (protein phosphatase 6 regulatory subunit 1)
- CYP2A7 (cytochrome P450 family 2 subfamily A member 7)
- GFPT1 (glutamine--fructose-6-phosphate transaminase 1)
- ATP6V0A1 (ATPase H+ transporting V0 subunit a1)
- CA3 (carbonic anhydrase 3)
